Organism: Mus musculus
Source: Enrichr library HDSigDB Mouse 2021
Set type: gene signatures collected for Huntington's disease research
Resource: https://www.hdinhd.org/

Genes (654):
Smpdl3b, Mrpl55, Ppp1r16b, Sirpa, Otud5, Vcl, P4ha2, Foxc1, Tiparp, Errfi1, Gzma, Itk, Dyrk3, Nr2f6, Slc29a1, Tmem145, Itga5, Pacsin1, Cdkn2c, Ddit4, Csnk1e, Maoa, Myo1c, Sh3bgrl2, Cntnap1,
Rnf24, Cep70, Atp6v1e2, Sel1l3, Sting1, Noxa1, Foxo4, H2bc15, Plxnb1, Plac8, Pfkp, Sox18, Fam184a, Dll3, Rap1gap, Nabp1, Stpg1, Tmub1, Ntn5, Septin3, Pcsk5, Emc9, Tmem121, Gse1, Foxd2,
Dock3, Laptm4b, Tmt1b, Ankrd55, Rapgef6, Ms4a4a, Bag3, Lyst, Pros1, Plekhb1, Fam216a, Stat4, Smad3, Tpst1, Nfe2, Arhgap32, Tmem14a, Ctnnal1, Sirt4, Ano8, Srebf1, Mep1a, Ust, Spon1, Ccr9,
Ephb6, Mt3, Samd1, Syngr1, Dbndd1, Gphn, Spats2, Fermt2, Col1a1, Dhdh, Tceal9, Anxa1, Cldn12, Ccnb1ip1, Slc44a1, F2rl1, Tlcd3b, N4bp2l2, Mrgbp, Acadvl, Mtmr11, Nt5dc2, Stag3, Pam, Adgra2,
Fsd1, Qtgal, Krt2, Tob1, Kctd21, Col6a2, Prr7, Mex3b, St6galnac2, Jarid2, H2bc21, Mtarc1, Icam5, Gdpd3, Mfge8, Cxcr2, Smagp, Mapre3, Tnfsf9, Tead2, Selenom, Syt11, Cd96, P2rx1, Cdkn1c,
C1rl, Hoxb7, Ring1, Crip2, Scamp5, Map3k6, Rfx2, Rnf144a, Adcy4, Sapcd2, Cep85, Flt4, Cbx2, Pdzd4, Smarcd3, Pkn3, Eno3, Shisa2, Gpat3, Fam181b, Abcg1, Rab24, Pias3, Crygs, Rims3,
Rtn2, Cds1, Fam241b, Tcea3, Ndrg2, Tubb3, Sema4f, Clybl, Fxyd7, Pelo, Cdk9, Baiap2l1, Sp140, Ccdc136, Efemp2, Fxyd1, Pmch, Kctd17, Cdc50b, Gprin3, Elovl4, Myo1g, Srr, Gprasp2, Rab11fip5,
H2bc6, Fbxo44, Pcsk1n, Pwwp3a, Cxadr, Cst6, Myadm, Rem2, Wfs1, Tjp3, Ahdc1, Atf7ip2, Stard10, Map4k2, F5, Ltbp4, St6galnac6, Pfkm, Adamtsl5, Lsmem1, Fgf9, Lmbr1l, Sv2a, Spry1, Atxn7l2,
Klrg1, Acp6, Fance, L1cam, Nrtn, Rexo5, Morc4, Nedd4, Tmem44, Col6a3, Zbtb21, Pomt1, Slc25a29, Pafah1b3, Card19, Wnt10b, S100z, Cxcr6, Papln, Rimklb, Prg2, Radx, Cr2, Cpt1c, Rogdi,
Robo3, Strada, Llgl1, Mllt11, Gpx3, Ralgps1, Acsf2, Eno2, Plxdc1, Bcl9, Slc29a2, Reck, Plaat3, Vdr, Zfp90, Ctif, Mturn, Gfi1, Speg, Sort1, Itgb7, Peli2, Rab33a, Tspan7, Rasgef1a,
H2bc14, Nrsn2, Npas1, Dnajc12, Slc17a7, Dbn1, Cmtm8, Ablim1, Fzd3, Mst1, Zdhhc9, Jsrp1, Bnipl, Ptk2, Gpc2, Amot, Nlrp12, Nckap1, Odad3, Fbln5, Abhd8, Cnn3, Zmynd19, Septin6, Qpct,
Nipal3, Ubtd1, Tulp4, Ovgp1, Susd3, Fggy, Nme4, Gjc2, Cmtm4, Htra1, Prkaa1, Fhod1, A4galt, Ubqlnl, Gng8, Pdzd7, Zdhhc19, Klf12, Lama5, Ppp1r13l, Ntng2, Rab3c, Eml4, Capn11, Epha1,
Mpzl1, Fgfrl1, Pfn2, Rnase4, Cxcr1, Cd5, Ildr1, Foxa3, Slc68a1, Rapgef3, Cox19, Amdhd1, Prrt2, Katnal1, Hectd2, Ptch1, Snai3, Tcea2, Lrrc1, Slc25a37, Dnhd1, Adamts6, Upk1a, Filip1l, Wdr33,
Cbx7, Cnfn, Fbxo32, Armcx2, Ankrd6, Tm7sf2, Pgm2l1, Arhgef10, Nr3c1, Glo1, Rgs11, Lrrc20, Lzts3, Il18rap, Angptl6, Adarb1, Wnt1, Slc25a23, Id2, Ss18l1, Kank3, Fyco1, Ifnar2, Slc41a3, Rhoc,
Cgn, Sox8, Foxo3, Clec12a, Them6, Stx6, Susd4, Atp1b2, H3c13, Dusp16, Cxxc5, Foxd1, Mxd1, Lrg1, Chd9, Efna1, Iqgap3, Isyna1, Phldb1, Xpnpep2, Cdc42ep4, Abca3, Mxra7, Tmem200a, Sox12,
Rcor3, Bex3, Tmem71, Mamld1, Camk2n1, Nlgn2, Cdca7l, Vwf, B4galnt4, Spink2, Flywch1, Tut4, Mcemp1, Tceal3, Capn12, Itgb1bp2, Coro6, Habp4, Arap3, Cnpy4, Hsf4, Gabbr1, Sall2, Asns, Dennd2c,
Extl2, Card10, Layn, Clec5a, Slco4c1, Cpeb3, Caprin2, Dact3, Col7a1, Dapk2, Ccnd2, Trib3, Tbcd, Ypel4, Pnma2, Scarf2, Rab3ip, Sytl3, Txlnb, Fndc11, Prrt3, Nrbp2, Ubac2, Lta4h, Phf20,
Ypel3, Samd14, Serpini1, Trpc1, Psrc1, Nt5c3b, Clip3, Frmd6, Adgrl1, Sp100, Metrn, Tubb4a, Dock9, Cep95, Zhx3, Tspan9, Pou4f1, Prxl2a, Nrip3, Fbxo34, Stx1a, Il18r1, Golga7b, Lrrc23, Pth2,
Fxyd2, Colq, Zdhhc11, Bcorl1, Gls2, Axin2, Nedd4l, Qtman, Zbtb20, Neil1, Izumo4, Nrm, Meis3, Tmem74b, Bcl6, Tmem169, Nmb, Itga3, Yaf2, Nkd2, Plekhg2, Acrbp, Elapor1, Flot1, Bspry,
Cldnd2, Cdr2l, Cplx1, Atp6v0e2, Tent5c, Grin3b, Rnft2, Tnnt1, Ppp1r13b, Tubg2, Irf6, Ppfia3, Hcfc1r1, Nrgn, Gcat, Ang6, Cep68, Adm2, Eef1a2, Il3ra, Yjefn3, Dok4, Myh10, Ecrg4, L2hgdh,
Hapln4, Syngr3, Nmrk1, Acta2, Mlph, Dlk2, Col18a1, Gna11, Sparc, Gipc1, Efhd1, Plekhh2, Rala, Map7, Cdcp1, Telo2, Asap3, Septin4, Abca7, Tbl1x, Ocel1, Trim46, Rnf157, Fbxo2, Tnfsf4,
Syp, Ckb, Cacna1f, Dnm1, Aldoc, Dll1, Mesp1, Fam131b, Podxl2, Sema4d, Ly9, Pomgnt2, Gnl1, Adamts4, Serpine2, Slc22a17, Pgap3, Pcgf2, Kiss1r, Phf13, Sav1, Slc26a6, Clic5, Caly, Bivm,
Cyfip2, Rhebl1, Patj, Mapre2, Cldn7, Dhrs13, Zbtb16, Rpl37rt, Tbl1xr1, Rpl39l, Dclre1a, Plekha4, Marcksl1, Cavin1, Cyp2r1, Jag2, Mmrn1, Asprv1, Icam2, Hsd17b6, Spsb1, Efna4, Lypd3, Pou2f1, Amz2,
Plekha5, Tmem9, P3h3, Plekhf1, Eif4g3, Pmepa1, Pcolce, Trim69, Rhobtb3, Unc45a, Myom1, Ank3, H2aj, Pcnx2, Hecw2, Cdk2, Atp2b4, Ift140, Mboat7, Trim7, Tspyl2, Pltp, Map3k12, Gspt2, Nectin3,
Fam107b, Arl4a, Gtf2ird1, Tcfl5, Ap3m2, Tmem52b, Sytl2, Atp23, St8sia1, Sucnr1, Hook2, Galr2, Col6a1, Trnp1, Als2cl, Sox4, Foxp4, Fez1, Tmem59l, Pmel, Fads3, Ypel2, Atp6ap1l, Lpin1, Bmerb1,
Gamt, Reep6, Sgce, Il16, Trip10, Fhl1, H2bc12, Col9a2, Gpr171, Dusp14, Ndfip2, Cubn, Cxcr4, Slc16a11, Myl6b, F12, Tmem106c, Lzts1, Rell2, Ltc4s, Gchfr, Wdr54, Cdk6, Tceal5, Hlcs,
Fgf11, Itm2c, Hspa2, Hes6

Set: Genes Up-Regulated In Genes Changed In HDACi 106 Vs Vehicle Treated Friedreich Ataxia Carrier Blood Cells GSE30933
Study: GSE30933
